Organism: Homo sapiens
Source: Harmonizome dataset NIBR DRUG-seq U2OS MoA Box Gene Expression Profiles
Set type: drug perturbation
Association: gene-drug perturbation associations by differential expression of gene following drug perturbation
Measurement: gene expression by RNA-seq

Increased expression (32):
RPS5, FAU, MYL12B, ROMO1, RPL37A, MLF2, RPLP2, HSP90AB1, RPL35A, AP2S1, SEC61A1, VPS28, MICALL1, ATOX1, RPS14, CST3, COX8A, NDUFB10, KRT17, NDUFA11, OLFML3, HMGA1, CTSD, SCAND1, NDUFA9,
RPL15, LSM7, TMEM9, TIMP1, FTL, NAA38, UBC

Decreased expression (5):
RPL11 RPL14 RPL3 MIURF RXYLT1

Gene list: AA-98-MW52_1uM
Dose=1uM, Ibuprofen, Non-Steroidal Antiinflammatory Drugs;Cyclooxygenase-1 Inhibitors;Cyclooxygenase-3 Inhibitors;Cyclooxygenase-2 Inhibitors;NF-kappaB (NFKB) Activation Inhibitors targeting PTGS1, PTGS2 (Novartis, 3672)
Link: https://pubchem.ncbi.nlm.nih.gov/compound/3672
